Organism: Homo sapiens
Source: DSigDB
Evidence: expression signature from Connectivity Map microarrays

Down in HL60 cells (3):
- ABCA1 (ATP binding cassette subfamily A member 1)
- SLC17A5 (solute carrier family 17 member 5)
- MYLIP (myosin regulatory light chain interacting protein)

Up in HL60 cells (6):
APP, H1-2, IL1B, MAFB, SLC16A3, THBS1

Down in MCF7 cells (16):
ATP8B1, CFDP1, GNL3L, KRIT1, LOC613037, MZT2B, NPIPB11, NPIPB3, NPIPB4, NPIPB5, SSR3, TOP1, ZMYND8, ZNF160, ZNF652, ZNF721

Up in MCF7 cells (87):
- AKIP1 (A-kinase interacting protein 1)
- ARHGDIA (Rho GDP dissociation inhibitor alpha)
- ATF3 (activating transcription factor 3)
- BHLHE40 (basic helix-loop-helix family member e40)
- CGA (glycoprotein hormones, alpha polypeptide)
- CHAC1 (ChaC glutathione specific gamma-glutamylcyclotransferase 1)
- DDIT3 (DNA damage inducible transcript 3)
- DDIT4 (DNA damage inducible transcript 4)
- DNAJB9 (DnaJ heat shock protein family (Hsp40) member B9)
- DUSP1 (dual specificity phosphatase 1)
- DUSP10 (dual specificity phosphatase 10)
- EFNA1 (ephrin A1)
- EGR1 (early growth response 1)
- EGR4 (early growth response 4)
- ETS2 (ETS proto-oncogene 2, transcription factor)
- FOS (Fos proto-oncogene, AP-1 transcription factor subunit)
- GADD45A (growth arrest and DNA damage inducible alpha)
- GDF15 (growth differentiation factor 15)
- GEM (GTP binding protein overexpressed in skeletal muscle)
- H1-2 (H1.2 linker histone, cluster member)
- H2AC18 (H2A clustered histone 18)
- H2AC19 (H2A clustered histone 19)
- H2AC4 (H2A clustered histone 4)
- H2AC7 (H2A clustered histone 7)
- H2AC8 (H2A clustered histone 8)
- H2BC10 (H2B clustered histone 10)
- H2BC21 (H2B clustered histone 21)
- H2BC4 (H2B clustered histone 4)
- H2BC6 (H2B clustered histone 6)
- H2BC7 (H2B clustered histone 7)
- H2BC8 (H2B clustered histone 8)
- H3C1 (H3 clustered histone 1)
- H3C10 (H3 clustered histone 10)
- H3C11 (H3 clustered histone 11)
- H3C12 (H3 clustered histone 12)
- H3C2 (H3 clustered histone 2)
- H3C3 (H3 clustered histone 3)
- H3C4 (H3 clustered histone 4)
- H3C6 (H3 clustered histone 6)
- H3C7 (H3 clustered histone 7)
- H3C8 (H3 clustered histone 8)
- H4C1 (H4 clustered histone 1)
- H4C11 (H4 clustered histone 11)
- H4C12 (H4 clustered histone 12)
- H4C13 (H4 clustered histone 13)
- H4C14 (H4 clustered histone 14)
- H4C15 (H4 clustered histone 15)
- H4C16 (H4 histone 16)
- H4C2 (H4 clustered histone 2)
- H4C3 (H4 clustered histone 3)
- H4C4 (H4 clustered histone 4)
- H4C5 (H4 clustered histone 5)
- H4C6 (H4 clustered histone 6)
- H4C8 (H4 clustered histone 8)
- H4C9 (H4 clustered histone 9)
- HERPUD1 (homocysteine inducible ER protein with ubiquitin like domain 1)
- ICAM1 (intercellular adhesion molecule 1)
- IER2 (immediate early response 2)
- IFIT1 (interferon induced protein with tetratricopeptide repeats 1)
- IRF1 (interferon regulatory factor 1)
- IRS2 (insulin receptor substrate 2)
- JUN (Jun proto-oncogene, AP-1 transcription factor subunit)
- JUNB (JunB proto-oncogene, AP-1 transcription factor subunit)
- KLF2 (KLF transcription factor 2)
- KLF6 (KLF transcription factor 6)
- MAFF (MAF bZIP transcription factor F)
- NCALD (neurocalcin delta)
- NFKBIA (NFKB inhibitor alpha)
- NR4A1 (nuclear receptor subfamily 4 group A member 1)
- NR4A2 (nuclear receptor subfamily 4 group A member 2)
- NR4A3 (nuclear receptor subfamily 4 group A member 3)
- NUAK2 (NUAK family kinase 2)
- OASL (2'-5'-oligoadenylate synthetase like)
- PER1 (period circadian regulator 1)
- PHLDA1 (pleckstrin homology like domain family A member 1)
- PMAIP1 (phorbol-12-myristate-13-acetate-induced protein 1)
- PPP1R15A (protein phosphatase 1 regulatory subunit 15A)
- RCAN1 (regulator of calcineurin 1)
- RIGI (RNA sensor RIG-I)
- RND1 (Rho family GTPase 1)
- SIK1 (salt inducible kinase 1)
- SLC7A11 (solute carrier family 7 member 11)
- TNFAIP3 (TNF alpha induced protein 3)
- TRIB1 (tribbles pseudokinase 1)
- TXNIP (thioredoxin interacting protein)
- ZFP36 (ZFP36 zinc finger CCCH-type)
- ZFP36L1 (ZFP36 like 1 zinc finger CCCH-type)

Down in PC3 cells (6):
- CYP1B1 (cytochrome P450 family 1 subfamily B member 1)
- EEF1D (eukaryotic translation elongation factor 1 delta)
- H3-3A (H3.3 histone A)
- INSIG1 (insulin induced gene 1)
- RPL14 (ribosomal protein L14)
- TCF3 (transcription factor 3)

Up in PC3 cells (24):
- AP1S1 (adaptor related protein complex 1 subunit sigma 1)
- AP2B1 (adaptor related protein complex 2 subunit beta 1)
- CANX (calnexin)
- CSTF2T (cleavage stimulation factor subunit 2 tau variant)
- CTSZ (cathepsin Z)
- DDIT3 (DNA damage inducible transcript 3)
- DDIT4 (DNA damage inducible transcript 4)
- DUSP5 (dual specificity phosphatase 5)
- HIRA (histone cell cycle regulator)
- HMOX1 (heme oxygenase 1)
- ILF3 (interleukin enhancer binding factor 3)
- ITPR1 (inositol 1,4,5-trisphosphate receptor type 1)
- LIMD1 (LIM domain containing 1)
- MT1X (metallothionein 1X)
- NOTCH2 (notch receptor 2)
- NUPR1 (nuclear protein 1, transcriptional regulator)
- OASL (2'-5'-oligoadenylate synthetase like)
- PIP5K1A (phosphatidylinositol-4-phosphate 5-kinase type 1 alpha)
- PMAIP1 (phorbol-12-myristate-13-acetate-induced protein 1)
- PPP3R1 (protein phosphatase 3 regulatory subunit B, alpha)
- RBM3 (RNA binding motif protein 3)
- RCC1 (regulator of chromosome condensation 1)
- TMED2 (transmembrane p24 trafficking protein 2)
- YWHAE (tyrosine 3-monooxygenase/tryptophan 5-monooxygenase activation protein epsilon)

Compound: felodipine
